GSE200189,GSE200255 0 V 2 COCAINE MOUSE
Mus musculus, Enrichr library RummaGEO DrugPerturbations 2025

Study: GSE200189, GSE200255
Set type: genes differentially expressed after treatment with a drug or compound
Resource: https://rummageo.com/

Up-regulated or higher (7):
- Aif1 (allograft inflammatory factor 1)
- Baiap2l1 (BAI1-associated protein 2-like 1)
- Col6a5 (collagen, type VI, alpha 5)
- Dnah8 (dynein, axonemal, heavy chain 8)
- Glo1 (glyoxalase 1)
- Ifi44l (interferon-induced protein 44 like)
- Mpg (N-methylpurine-DNA glycosylase)

Down-regulated or lower (8):
Rps18, Fam234b, Gpnmb, Tmc4, Vill, Ehd3, Eps8l1, Gapdh
